Gene list: CRCGN014_HEPG2_3H:K01
Species: Homo sapiens
Database: Harmonizome dataset Carcinogenome Chemical Perturbation Carcinogenicity Signatures
Description: 2,6-dinitrotoluene 39.4 um perturbation at 3 h in HEPG2 (Carcinogenome)
Set type: small molecule perturbation
Association: gene-small molecule perturbation associations by differential expression of gene following small molecule perturbation
Measurement: gene expression by L1000 assay

Increased expression (355):
P4HTM, AGL, MYLK, DHX29, INPP4B, BACE2, ST3GAL5, C2CD2, SYNGR3, HERC6, ANO1, CYCS, SLC25A13, HLA-DMA, MAP7, SOX2, GPER1, ADRB2, SLC25A46, CCL2, RRAGA, ST6GALNAC2, OXCT1, ETS1, GSTZ1,
ZBTB35, PACSIN3, POLR2I, CCNA1, KIF14, SQOR, TGFB3, ISG15, DIPK1A, PARP1, STXBP1, CEMIP2, RPL39L, INSIG1, ANO10, CDK4, FAM149A, THAP11, SPANXA1, APBB1IP, LGR4, MTERF3, MX1, LIN28A, MTREX,
MLPH, EDN1, TIMP2, MCF2L, IL4R, MATN2, DFFA, ATP5PF, PAXIP1, TEX10, IFI44L, IFIT1, PELO, CCT8, ADH1C, EID1, HOXD1, ENPP2, PSMB3, RBKS, FCHO1, ABCB6, MCUR1, OLFML2A, ARPC1A,
PLPP1, KIT, SH2D1A, KCNA3, TFF1, ARL17B, NMNAT2, PELI2, TFPI2, MBOAT7, MAP3K4, KRT8, TCTA, MEPCE, MMP2, TH, ENOPH1, NBPF10, PGRMC1, MAP1B, STMN2, OAS2, SRPX, AGPAT5, NID2,
UBE2S, F2RL1, PSMD4, SIRT1, CCNH, ATP5F1B, KLRC4, GTF2H5, SCGB2A1, GAS6, L1TD1, MFAP5, DSTN, ENO1, OARD1, RUNDC3B, IRS1, NISCH, EPB41L4B, EHD3, SSRP1, MUC16, COXFA4, GPR183, NUP205,
ADGRE5, SLC6A1, SLC44A1, ABCA8, SPANXB1, SCYL2, MAB21L1, TUBB4B, PLXNC1, TP53I3, IKZF1, MUC2, RIOK2, SLC17A4, ARHGEF40, KPNA5, COX6A1, GSTM2, HOOK2, PTBP2, PPP4R3A, LRRC37A3, UGT2B17, COPS6, TOR1B,
TJP2, NCAM2, OAS3, BSPRY, SSH1, REEP4, PPP1R16B, CD81, APPL2, SGCE, PRDX1, CHST7, CAVIN1, TRAPPC6A, ACVR2B, WDR33, ZFYVE16, PSEN1, PRCC, UBL3, NUAK1, MYO5A, SCAND1, SLC22A1, TAX1BP3,
SYCP2, PTGFR, COL18A1, NECTIN3, CFAP20, NDUFB4, ASPA, ZFYVE21, PLGLB2, UBR5, TBCA, PALLD, TRIM45, UGT8, IGFBP6, LOXL1, DPPA4, ITGA1, SREK1, ASL, LOC128966570, PLP1, IFI16, ZNF207, ABCG1,
CFHR3, PLS3, SLC25A38, CDA, AHNAK2, PID1, DPY19L1, NDUFB1, MINDY3, SLC4A7, AEBP1, ATP1B3, MINAR1, MOBP, ZDHHC11B, IGF2R, ZEB2, SLC2A14, HNRNPH2, PDS5A, SLC43A3, BSCL2, KLHL2, ADAM2, MMD,
TMEM144, EVI2A, MICAL3, BACH2, MIDEAS, UGT2B10, ADIRF, CRYBG3, HNRNPM, WDR62, SNF8, SLC35A3, CCDC88A, SLC2A3, LRP10, ELAVL2, XPC, KPNA2, ILKAP, RASGRP3, TAF12, RSU1, RFX7, CST4, WRAP53,
MBTD1, WASF3, LEFTY1, MYO5C, PON3, CD37, RNPEP, KCNN2, PYCR1, CERT1, IFI6, XAF1, GTF2E2, PCBP1, RNF167, PRR5L, PAMR1, COA3, CTSK, CTPS1, TRHDE, SYNJ1, VSIG2, SLC31A2, GORASP1,
LYSET, KCTD5, LPA, DHX30, RCBTB2, FHL5, TTC12, ST8SIA4, ULK1, CNIH1, PSMB4, BCOR, PPFIBP2, RFTN1, PZP, CNKSR3, SON, CMTM6, LOC102724594, RELB, PAFAH1B3, MOG, TCERG1, CCT7, KIF13A,
FAM3C, POLR1D, CASD1, PTCD1, IPO4, RBM25, ACACB, ABCG2, GSR, MEST, CCR5, STAMBP, EDNRB, CLDND1, TSEN34, RNF4, CCT2, AOX1, CTDNEP1, H2AX, CTSL, COX6C, XRCC6, SLC6A3, IL18,
PRKX, DMXL1, FAM184A, ANPEP, EIF2B2, HSPA2, ZBTB18, ATXN7, ZPR1, SH3BP4, OAS1, THBS2, CFAP298, KIFBP, MAGEB2, LAMA2, SERINC5, IFI27, ALDH3B1, PWP2, ZNF331, TAF9, ZNF12, CAPN7, LRIG2,
AGR2, SLC10A1, RBM7, TMEM38B, FOXH1

Decreased expression (491):
DNAJA3, CCNB2, ZDHHC6, COG2, ARID5B, LOC124907782, HMGCS1, YTHDF1, HMG20B, TRAPPC3, PIK3R4, PSMB8, CASP3, WDR7, GTPBP8, CLEC16A, TOMM70, GDPD5, LRPAP1, CHEK1, TBC1D31, DCLRE1A, DYNLT3, IL32, MVD,
BNIP3L, TCTN1, BLMH, PAM16, FAM204A, GFUS, PARG, GABRD, EEF1AKMT4-ECE2, ACOT9, RPAIN, MRPL58, SLC35F2, TBCCD1, DRAP1, ATAD2, TTC1, CDK8, DNAJC24, TXNDC9, MYOM2, FAM50B, PIGQ, GTPBP2, IPO13,
NAT9, TNNT3, FOXC1, ABI2, EXTL1, LIM2, ACTL6A, ZNF274, HMOX1, TIMM9, LTBP1, SRPK1, RPIA, HECA, AKAP8, CCDC22, MSMO1, COL2A1, MGP, PEX26, GPC1, PPDPF, ADGRL1, RPS6KB2, FZD8,
SH3GL1, KCTD13, CHI3L2, PCBP3, BRINP2, AUNIP, NAGPA, CLSTN3, WNT10B, TBX4, CLPX, MEAF6, NAA60, SPAG4, MNAT1, TTK, SEMA6C, PRX, BARX1, ITGB2, TNFRSF12A, NFKBIE, RCE1, MARCHF5, BBS1,
SERGEF, CALCOCO1, CRIP2, NFKBIL1, SRPRB, CSTPP1, RHOT1, YIF1A, DAPK1, LCMT1, TMEM45A, TRPM8, WDR13, MRPL49, EFEMP2, TERF2IP, SLC2A9, FDFT1, ACAP1, FAM110D, SLC25A36, HIF1AN, ALOX12B, EMP2, DDN,
MCM3, DNASE1L2, MGRN1, SFI1, ALLC, GOLGA3, GSDMD, MACROH2A2, SCMH1, IFT38, NHLRC2, POU4F1, HMOX2, CEBPE, ZNF74, COMMD3, GNL3L, MSH2, MLC1, UVRAG, LYRM4, GTF2H1, SCNN1D, ANXA7, NLRP2B,
FHIT, ANKRD26, RPE, GPR32, EFNB1, ALDOC, TMEM265, IL18BP, NMI, KCNIP1, TMSB15C, WWTR1, DUSP13A, ANO3, ITGA10, MMP7, UNC5B, TPSD1, TTC13, ATG4A, SEPHS2, GGH, RPL3L, GHR, S100A7,
SRRM5, SUN2, CAMK2B, KCMF1, TMEM134, CDPF1, CHST10, FOXJ3, KLHDC3, BRIX1, CLCC1, MLST8, ACTR1A, ECD, MYH7, SETD1A, HOXD9, HSD17B10, MOK, SIX2, ASIC2, PLEKHA4, NSMCE4A, COPS7A, ITGA6,
GLYR1, ACOX1, TMEM177, COLQ, MYOZ1, DCAF6, ERC1, PRMT8, SEC24C, MARF1, HTR1A, ZNF263, TRIM11, EHBP1L1, OPTN, TNFRSF25, CDC23, TOPBP1, ECT2, NCOA4, PYROXD1, CKAP2, RABGGTB, SH2B1, PPME1,
MEN1, ING4, MKS1, MACROD1, HIKESHI, CDC25B, STEEP1, BBX, DEXI, RPRD1A, KRT17, NRGN, TWF2, CCNC, MDFI, SETD3, YIPF6, MIA, PIH1D1, STMN1, COX15, KLHL25, WDCP, ARFRP1, MIMS2,
RNF123, VKORC1, PGPEP1, MS4A3, EDAR, DVL3, INSIG2, CACNA1D, NAB2, ZNF428, BCL7C, HAGH, FOXC2, UNC50, EMILIN1, SACM1L, RBP1, LMO2, MFAP2, ORC4, APEX2, DIO2, GCDH, APOL3, RELA,
ROGDI, MTNAP1, HAX1, TLE6, LSM14B, TMEM59L, MYBPC2, SKIC8, LYZ, HCAR3, CENPO, CCN6, KCTD17, TLX1, ADRB1, GABBR1, TMCC1, METTL22, PEX5, CDR2, PITX3, MVK, SMAD5, FRG1, RRAGB,
SIN3B, CDC7, PDE1B, SNAP29, MIURF, TMEM223, TCAP, TMEM50A, FAF1, PKP1, APBB2, YPEL1, MRTFB, CRLF1, RIN1, ELSPBP1, MRPS15, TRIB1, ACTR3B, PALM, KIF18B, CCL20, GLOD4, CNN3, WDR70,
SPSB3, BGN, MRNIP, RYK, KRT85, GYPC, FBXO22, RLBP1, PACSIN1, RGS14, HOXD13, PCDHB3, SLC7A9, XPO4, SNX4, APOA4, OIP5, POLR3E, IL11RA, LY6G5C, JAKMIP2, MRPL11, ART3, PSTPIP1, TNKS2,
CRYZ, ASCC3, FNDC8, SQLE, IL36R, FKBP14, USP5, ABCF3, GSPT1, MYO6, S100A8, ZMIZ2, H2BC14, PEX11B, HMMR, ATP2A1, VPS33A, SDF4, DCLRE1B, GPALPP1, MRPL48, PCMTD2, TINAGL1, DEFA3, CHIT1,
DEFA4, RAB23, PPOX, DELE1, UNC13D, TFB1M, FERRY3, CEBPB, PLD3, SLCO5A1, LRRC49, NME4, PLA2G3, MYH6, SUV39H2, IKBKG, PRPF19, ZC4H2, AXIN1, CASK, DHCR7, RNF5, AGO2, ARID3A, LINC02762,
CABP1, SPHK1, WNT6, NBAS, VEGFA, PDZD7, ACSM1, KEAP1, VSX1, EMID1, ZNF7, SLC5A2, RCC1L, IQCB1, NR1H4, DCUN1D1, MIS12, GCC2, CDK20, SLC25A17, TMEM209, CATSPERH, EIF2D, TK1, OSBPL2,
CA8, CDK14, POLR1A, NELL1, CREBBP, RAD51AP1, RBM4B, GALNT1, PDLIM7, PDCD10, SHANK1, APBB1, UNC13A, MYOM1, NDUFA9, TMEM8B, BCL2L13, LIPT1, ZNF184, MEGF6, COMMD3-BMI1, FZD4, FABP7, ASCL1, FRMD1,
GDF10, DFFB, CACNA1F, ABLIM1, FARS2, MXI1, QPCTL, RPN1, WIF1, NCDN, MANF, EPB41L2, MMS19, FNDC3B, CLOCK, EMD, SH3GLB1, YAF2, EXOSC4, CACNG3, DNAL4, POLR2M, RBBP5, HAPLN1, EIF2B3,
PTCH2, EDEM1, LTBP3, AMACR, ROBO4, MFSD12, MRPS22, VCAM1, NFATC3, BTNL3, IRF1, ATF7IP2, DCTN4, GLRX3, CORO2A, MRPL46
